Organism: Homo sapiens
Source: Enrichr library RNAseq Automatic GEO Signatures Human
Set type: genes differentially expressed between conditions of a GEO RNA-seq study

Up-regulated or higher (250):
SIL1, DAG1, TACC2, PHACTR2, TM9SF4, MT2A, RAD50, ULK2, YWHAB, MIEN1, SLC43A3, SEPTIN11, ATP9A, RAB2A, PTPN18, TIMP3, RP11-722G7.1, EIF4E3, PITRM1, SEC22A, SLCO3A1, HLX, MRPL13, ERBB2, PHLDA3,
COX6C, MTDH, RNF135, WHAMM, TMEM42, FBH1, RAB18, ATP6V0E1, OGFOD1, PHKA1, NISCH, MGMT, TPST1, DLG3, SYTL4, SLC9A8, OLFM1, DYNC1I2, SRI, SAP30L, TMEM205, TTC19, IFT27, ADCY3, DHRSX,
SNTB2, RXRA, CSPG4, SERPINB1, FXYD5, KDELR2, TMCO4, MANF, POLE4, SEC62, SHISA5, WIPF1, NDUFA6, MAGI1, WDR41, ARL4C, PRKRA, COMMD6, HGSNAT, MORC4, RBM23, ECHDC3, GORASP2, RNF14, TRPV2,
SKP1, DDX19B, FAIM, ACOT9, CCNO, FAM50B, LACC1, GNAI2, SLC35B1, ANXA6, IRF5, SIPA1L1, CLIC2, CNIH4, MTND2P28, B2M, TFAP2C, FUT4, PCDHB5, GALNT18, IRX2, HINT1, HTATIP2, TIMP2, CTNNA1,
PSME3IP1, ARAP3, POLR2L, EEF1AKMT1, CLCN4, HOXD13, SIX3, ARPC4, B4GALT1, STIMATE-MUSTN1, TMEM185B, REEP5, L1CAM, AK1, ENY2, RBIS, PSMB8, SCCPDH, FUCA2, HEMK2, LGALS8, FH, GAREM2, CD9, NUDT2,
FAR2, PXMP4, SERF1A, CCNQ, CDC42BPA, VPS28, HSPB1, DIS3L, TNS3, GPR37, ANAPC11, DYRK4, MYO9A, AHNAK, EMC10, ARHGEF6, CETN3, TMEM62, RFT1, SALL1, MDH2, AMMECR1, SLC17A9, HPCAL1, CCDC9B,
PGAP4, MTCO3P12, TATDN2, NDFIP1, RPN1, KGD4, SNRNP25, RCOR3, NPEPL1, PDLIM4, IQGAP1, UBXN4, CFAP410, EIF5A2, CLIP4, NDUFB2, STS, LINC02210, PLLP, SRA1, FAM43A, CLVS1, TNFSF12, TP53RK, ELOB,
PLS3, H2AJ, SMAD3, ZNF398, STK32B, HEXB, COMMD10, DDX43, NENF, TMSB15A, NIPAL2, DERL1, SYNGR1, RHOA, PRKAR1A, ARMCX4, HOXC8, CGREF1, IRX1, COMMD7, SACK1H, GPD2, GPRASP3, ITGB5, KAT14,
HSPA2, MTARC2, CD59, ARPIN, MGST1, OSBPL5, RPS4Y1, GNPAT, ZNF197, TIMP1, DNAJC15, MAP4, MFSD1, RP11-568K15.1, LPGAT1, CD99, NDUFA2, NDUFS4, MRAS, BLVRB, IDS, CASD1, TBCA, CXCL1, ELP5,
HMGN1, UBE2D2, PIN4, PARP11, H1-0, S100A6, ACOT2, POLI, NQO2, AIDA, MAPK8IP2, CCDC92, ASL, IKBKB, EMP2, ZNF280D, CPT1A, TMEM120A, EIF2AK4, ANKRD19P, EIF1AY, PARVA, FRMD4A, SLC25A38, CD44

Down-regulated or lower (250):
ABLIM1, ABT1, AC008522.1, ACTL8, ADAMTS4, ADGRG6, ADRA2C, AFDN, AKIRIN2, ALDH2, ANO5, AP2A1, APCDD1, ATG4B, ATL2, ATP8B2, AXIN2, BAAT, BCLAF3, BTBD10, C1orf52, C1QTNF3, CADM4, CD40, CDH3,
CDH7, CDKN2A, CECR2, CELSR2, CEPT1, CHST9, CHURC1-FNTB, CIAO1, CLEC16A, CNNM3, CNPY1, COL9A1, COQ10A, CSDE1, CSKMT, CSNK2B, CSRP2, CTAG1A, CTAG1B, CTAG2, CTNND2, CYB5R2, DAXX, DDIT3, DNAH7,
DPH5, DR1, DRC5, DSC2, DSCR8, DSG2, DUXAP9, EBF3, EFNB3, EIF3C, EIF3CL, ELAPOR2, EN2, ENTREP3, EPHA3, FABP6, FAM133A, FAM78A, FKBP11, FRG1FP, FSTL5, FZD5, GAGE1, GAGE12F, GAGE12G,
GALNTL6, GAREM1, GATC, GCN1, GDAP2, GDF11, GFOD3P, GHR, GLUL, GNAI3, GPR143, GPR158, GPR161, GTSF1, HIP1R, HMCN1, HNRNPA1, HOXA10, HOXA3, HPDL, HPGD, HS3ST1, HTN1, HTN3, ICAM1,
ILRUN, INKA2, ITM2A, JAG1, JAKMIP2, KCNK10, KCNN2, KIT, LONRF2, LPAR3, LRFN5, LRRC75A, MAGEA1, MAGEA11, MAGEA2, MAGEA4, MAGEB1, MAGEB2, MAGEC1, MAP3K9, MARS1, MDC1, MEX3A, MGST2, MIEF1,
MME, MMP2, MOXD1, MS4A15, MS4A6A, MTF2, NAA11, NANOS1, NAP1L5, NBPF1, NEDD4, NELFA, NGDN, NKD2, NLGN4X, NOL7, NOVA1, NPL, OR7E12P, PAGE5, PAICS, PALMD, PBX2, PDCD6IPP2, PDE3B,
PDE4DIP, PDK4, PEX6, PITPNC1, PKN2, PLEKHB1, PLEKHG4, PNLDC1, PPM1K, PRMT6, PRR3, RAB34, RAB3C, RAP1A, RBM20, RBMXL1, RIMOC1, RNASE1, RNF43, RORB, RP11-33B1.1, RPE, RPL5, RPUSD4, RTF2,
RUBCNL, SARS1, SART3, SASS6, SCLT1, SEMA6D, SEPTIN2, SERPINF1, SH3BGRL2, SHMT2, SHROOM2, SIK3, SIKE1, SLC16A7, SLC5A10, SLC7A7, SMIM20, SMUG1, SNRNP200, SNX13, SOHLH2, SORBS2, SORBS3, SPEF2, SRR,
SRSF8, SSR2, STAT6, STOX2, SV2A, TAF11, TAF13, TAF1D, TAOK3, TBC1D15, TBL1X, TFCP2, THSD7A, TIMELESS, TLE1, TM4SF19, TMEM204, TMEM223, TMEM69, TPPP, TRAF4, TRIM48, TRMT112, TSR1, TTC39A,
TTC39C, UBE3B, ULK4, USE1, UVRAG, VCX, VCX3A, VCX3B, VPS33A, XAGE1A, XAGE1B, XKR5, ZBED10P, ZC3H10, ZDHHC11B, ZDHHC17, ZFHX3, ZIK1, ZNF229, ZNF404, ZNF644, ZNF649, ZNF677, ZNF695, ZSCAN5A

Gene set: Mitf Tca Cycle Modulate GSE132624 1
Study: GSE132624
